moxisylyte-7015
Homo sapiens, Harmonizome dataset CMAP Signatures of Differentially Expressed Genes for Small Molecules

Set type: small molecule perturbation
Association: gene-small molecule associations by differential expression of gene following small molecule perturbation
Measurement: gene expression by microarray

Increased expression (99):
CEACAM7 DMRT1 RPL7 ATG12 NR2E3 BTF3P12 NIPAL2 LSS ALDH7A1 PTPN21 PCDH12 DIO2 ORAI2 SOX18 KLK5 CTLA4 AP1S2 RANGAP1 PPP3R1 FBXO11 PPIL2 GNG7 FOXJ3 HOXA4 SMARCA4
CFAP69 ARMCX2 SENP5 PMS2P2 DDX17 PASK MAP4 AK1 MTERF4 NF1 GCNT1 PBXIP1 SLC24A1 INPP5B KIR2DL1 IL17RC CDK6 GPX2 KAT6A CCL2 RABGAP1 DNAL4 MAPK8 CASP5 ABCB9
BCL2L2 PDE4C MFAP3L HABP4 ZNF136 YIF1B CCDC186 GPD2 ACVR1B OPRPN MIR9-1HG IFT25 MCM3AP MAP3K12 ADAM19 ATG13 NRSN2 LILRB3 ARL4C G3BP1 HLA-J EFNB3 ATN1 PTGER3 RASAL2
LRRC41 CTDP1 TIMP3 PKD2L2 EEF1D FN1 SH2B3 PDLIM5 PIGC TMOD1 DZANK1 GLRX3 HSPA12A VAMP2 FHL1 ZNF440 HOXC10 NRF1 SIK3 SLIT2 SCARB2 MAGOH2P COL3A1 AMT

Decreased expression (98):
- SIRT2 (sirtuin 2)
- TEDC2 (tubulin epsilon and delta complex 2)
- DYNC2H1 (dynein cytoplasmic 2 heavy chain 1)
- H2AC14 (H2A clustered histone 14)
- CERK (ceramide kinase)
- RRN3 (RNA polymerase I transcription factor RRN3)
- DHRS11 (dehydrogenase/reductase 11)
- CORO2A (coronin 2A)
- ZNF14 (zinc finger protein 14)
- BMAL2 (basic helix-loop-helix ARNT like 2)
- CNN2 (calponin 2)
- ZDHHC18 (zDHHC palmitoyltransferase 18)
- TGFB3 (transforming growth factor beta 3)
- ANXA1 (annexin A1)
- MAPKBP1 (mitogen-activated protein kinase binding protein 1)
- FSD1 (fibronectin type III and SPRY domain containing 1)
- AP1B1 (adaptor related protein complex 1 subunit beta 1)
- TBC1D12 (TBC1 domain family member 12)
- CIDEC (cell death inducing DFFA like effector c)
- GPHN (gephyrin)
- ZNF668 (zinc finger protein 668)
- ARHGEF5 (Rho guanine nucleotide exchange factor 5)
- OR7E47P (olfactory receptor family 7 subfamily E member 47 pseudogene)
- PODXL (podocalyxin like)
- STEEP1 (STING1 ER exit protein 1)
- LHFPL2 (LHFPL tetraspan subfamily member 2)
- ATAD5 (ATPase family AAA domain containing 5)
- SCMH1 (Scm polycomb group protein homolog 1)
- IRAK4 (interleukin 1 receptor associated kinase 4)
- NME6 (NME/NM23 nucleoside diphosphate kinase 6)
- NOTCH1 (notch receptor 1)
- ARFGAP1 (ARF GTPase activating protein 1)
- RFX7 (regulatory factor X7)
- PRR7 (proline rich 7, synaptic)
- ZNF189 (zinc finger protein 189)
- BAHD1 (bromo adjacent homology domain containing 1)
- MXD3 (MAX dimerization protein 3)
- SLC12A8 (solute carrier family 12 member 8)
- ENTPD5 (ectonucleoside triphosphate diphosphohydrolase 5)
- PIBF1 (progesterone immunomodulatory binding factor 1)
- USP21 (ubiquitin specific peptidase 21)
- DSCAM (DS cell adhesion molecule)
- NSMF (NMDA receptor synaptonuclear signaling and neuronal migration factor)
- PTTG3P (pituitary tumor-transforming 3, pseudogene)
- RPL13P5 (ribosomal protein L13 pseudogene 5)
- CAMTA2 (calmodulin binding transcription activator 2)
- CIAO3 (cytosolic iron-sulfur assembly component 3)
- RIBC2 (RIB43A domain with coiled-coils 2)
- TBC1D31 (TBC1 domain family member 31)
- CCSER2 (coiled-coil serine rich protein 2)
- CCDC170 (coiled-coil domain containing 170)
- WDR13 (WD repeat domain 13)
- RAB17 (RAB17, member RAS oncogene family)
- IRF2 (interferon regulatory factor 2)
- MAP7D1 (MAP7 domain containing 1)
- KIF16B (kinesin family member 16B)
- NINL (ninein like)
- DAPP1 (dual adaptor of phosphotyrosine and 3-phosphoinositides 1)
- HELZ (helicase with zinc finger)
- DHX8 (DEAH-box helicase 8)
- MAMLD1 (mastermind like domain containing 1)
- UBE2O (ubiquitin conjugating enzyme E2 O)
- SLC12A9 (solute carrier family 12 member 9)
- COTL1 (coactosin like F-actin binding protein 1)
- GATB (glutamyl-tRNA amidotransferase subunit B)
- ATP8B2 (ATPase phospholipid transporting 8B2)
- ZNF8 (zinc finger protein 8)
- VPS33A (VPS33A core subunit of CORVET and HOPS complexes)
- ZKSCAN4 (zinc finger with KRAB and SCAN domains 4)
- ATP11B (ATPase phospholipid transporting 11B (putative))
- RPUSD2 (RNA pseudouridine synthase domain containing 2)
- LGALS3BP (galectin 3 binding protein)
- EHD3 (EH domain containing 3)
- SLC36A1 (solute carrier family 36 member 1)
- PAFAH1B2 (platelet activating factor acetylhydrolase 1b catalytic subunit 2)
- IPPK (inositol-pentakisphosphate 2-kinase)
- LIN37 (lin-37 DREAM MuvB core complex component)
- KLHL21 (kelch like family member 21)
- KRABD4 (KRAB domain containing 4)
- CEBPA (CCAAT enhancer binding protein alpha)
- CDK5RAP2 (CDK5 regulatory subunit associated protein 2)
- ZNF276 (zinc finger protein 276)
- CCDC88C (coiled-coil and HOOK domain protein 88C)
- PIP5K1C (phosphatidylinositol-4-phosphate 5-kinase type 1 gamma)
- XRCC2 (X-ray repair cross complementing 2)
- TBL1XR1 (TBL1X/Y related 1)
- PSKH1 (protein serine kinase H1)
- VPS39 (VPS39 subunit of HOPS complex)
- GRAMD4 (GRAM domain containing 4)
- FRS2 (fibroblast growth factor receptor substrate 2)
- USP5 (ubiquitin specific peptidase 5)
- CEMIP2 (cell migration inducing hyaluronidase 2)
- PALS2 (protein associated with LIN7 2, MAGUK p55 family member)
- SCAMP4 (secretory carrier membrane protein 4)
- KMT5A (lysine methyltransferase 5A)
- KIAA0753 (KIAA0753)
- DHX35 (DEAH-box helicase 35)
- DOCK1 (dedicator of cytokinesis 1)
